Intrahepatic Cholangiocarcinoma Prognostic Subclassees GSE107943 1
Homo sapiens, Enrichr library RNAseq Automatic GEO Signatures Human

Study: GSE107943
Set type: genes differentially expressed between conditions of a GEO RNA-seq study

Up-regulated or higher (250):
PPP2R1B, UGT1A1, ST3GAL6, DNAJC25, NUGGC, SLC51A, MLYCD, ABCG2, PEMT, UPB1, ECHS1, ALDH7A1, SLC47A1, CYP2B7P, CTH, ETNK2, ACAA1, MTHFD1, ABCB4, ACSM5, RP11-740C1.2, LGSN, CYP8B1, NUDT7, HS3ST3B1,
SMIM14, RDH5, SLC22A25, ACOX2, ACAD11, PIPOX, DMGDH, TTC38, CAT, FETUB, ALDH5A1, ACSL1, STEAP3, ACSM2B, HAO2, KCNN2, HEPN1, COBLL1, QDPR, ABCA6, ACADSB, RCL1, NUDT6, FAH, SLC6A12,
GLUD1, PC, APOF, RIDA, SLC35D1, HGFAC, CIDEB, RP11-468N14.3, ARID3C, ACACB, LDHD, CYP4F3, ABHD6, KLKB1, HMGCL, GPLD1, CYB5A, AR, MMUT, NSUN6, PGM1, DCXR, PLGLB1, NR1I3, PGRMC1,
SLC25A20, CD302, IDNK, EPM2A, MST1, SEC14L2, ASPA, SLC10A1, XYLB, SAR1B, PROZ, SLC25A42, AKR1B15, AADAT, SLC25A15, PCK2, KHK, EPHX1, SRD5A1, GNMT, EHHADH, BCKDHB, AIG1, SLC6A13, TTPA,
BHMT, PLGLA, ABCA9, PCSK6, GLYCTK, SLC6A1, ACSM2A, ATF5, RANBP3L, IGF1, CCND2P1, SLC31A1, INS-IGF2, PHYHD1, MACO1, ALDH2, SMUG1P1, ECI2, ABCG5, ACADS, FOLH1B, GBP7, KMO, ADK, FAHD2A,
SLC25A18, EVA1A, CLPX, ESR1, CYP3A43, SLC25A13, SCP2, HAGH, BX842568.2, ACOX1, MPC1, DHTKD1, ACOT4, ALDH6A1, ISOC1, SLCO2B1, AZGP1P1, RDH16, AKR1C6P, DHRS1, ENPP1, RBP5, CPN2, ABAT, BHMT2,
SC5D, IVD, LRRC37A7P, SARDH, ABCC6, TDO2, GOT2, ACOT1, LCAT, ECHDC2, CYP1A2, GGCX, CLYBL, APOC4, PFKFB1, ANG, DEPDC7, HAL, PCCB, AQP7P4, GLTPD2, ASPDH, GRHPR, GCDH, GPR146,
ENPEP, ADRA1A, DGAT2, MIP, ECM2, HAAO, TPPP2, SRD5A2, ABCA8, RP11-132A1.6, MCEE, UROC1, PEBP1, HSD17B13, HSD17B4, CA5A, TMEM220, GLS2, TTC36, ETFRF1, IL27, GYS2, SHMT1, DNMT3L, POR,
ETFDH, FYB2, PXMP2, SFXN1, CNDP1, CDC37L1, CYP2D6, EPHX2, TLCD4, ABCC9, ZG16, DHODH, GPT, ADORA2BP1, SLC22A1, GLYAT, GCH1, KCNJ8, DBT, ADI1, FOLH1, LPAL2, AGXT2, SDS, MTHFS,
AQP7P1, CYP4F2, PBLD, BTD, AMDHD1, NADK2, ALAS1, APMAP, FXYD1, SLC27A5, AKR1D1, CFL2, SPRYD4, CECR2, GNAO1, CPED1, PNPO, ZGPAT, SFXN5, ASPG, ACO1, LECT2, N4BP2L1, PECR, CLEC4M

Down-regulated or lower (250):
AACS, AAGAB, ABCC1, ABR, ACLY, ACTN4, ADAM15, ADGRG1, AFAP1, AGRN, ALDOA, ANKRD52, ANXA11, ANXA2, ARF3, ARMC9, ASF1B, ASNS, ATP1A1, ATP1B3, B3GNT3, BAK1, BCAN, C12orf75, C3orf52,
CAPG, CAPN2, CASP2, CCDC112, CCT6A, CD24, CD2BP2, CDH24, CDK16, CDR2L, CEP89, CERS5, CHD3, CHMP3, CHMP4C, CLDN4, CLDN7, CLIC1, CLIP2, CMTM4, CNOT6, COL1A1, COL1A2, COL4A1, COL4A2,
CSNK1E, CTBP2, CTTNBP2NL, CTXN1, CYB561, CYTH2, DBN1, DBNDD2, DCLRE1C, DDR1, DDX39A, DLG3, DLG5, DRC10, DSG2, DYRK2, ELOVL1, EPCAM, FAM241B, FANCI, FBLIM1, FBXL19, FEN1, FHOD1, FKBP9,
FLNA, FUT4, G6PC3, GABRD, GALNT10, GIT1, GOLGA2P7, GOLPH3L, GRB7, GTPBP2, HCFC1, HDAC7, HGS, HKDC1, HMGA1, IFT52, IGSF3, ILF2, ILF3, INAVA, IQCE, IQGAP1, IRAK1, ITGA3, ITGB1BP1,
ITGB4, ITPR3, KNOP1, KREMEN2, KRT19, LAD1, LAMB1, LIMK1, LMNB2, LPAR2, LRP10, LRRC1, LZTS2, MACROH2A1, MAPK13, MAPRE1, MCM3, MCRS1, MED15, METTL9, MFSD6, MGAT5, MMP14, MPZL1, MSI2,
MVP, N4BP3, NCAPD2, NCAPH, NCK2, NFE2L3, NHSL3, NIBAN2, NIPSNAP2, NTM, NUP62, OTX1, PAFAH1B3, PAK4, PAK6, PAQR4, PCGF2, PEA15, PIGS, PIK3C2B, PIMREG, PKM, PLP2, PLPP2, PLXNA1,
PLXNA3, PMEPA1, PNMA1, POF1B, PPP1R13L, PPP1R37, PRC1, PRMT1, PRMT2, PTP4A3, PWWP2B, PYGB, QSOX1, RAD54L, RALY, RAVER2, RBM3, RBMS2, RBMX, RCC2, RFC4, RHBDF1, RHNO1, RHPN1, RP11-2C24.9,
RUNDC1, RUSC1, S100A10, S100A11, S100A6, SACK1H, SAE1, SEL1L3, SERPINH1, SEZ6L2, SH2D3A, SINHCAF, SIPA1L3, SLC38A1, SLC44A2, SLC52A2, SLC6A6, SLC75A1, SMARCA4, SORT1, SOX4, SOX9, SPATS2, SPINDOC, SPINT1,
SPINT2, SPP1, SRC, ST14, STIL, STK39, STMN1, STX6, SYNGR2, TAGLN2, TAX1BP3, TBC1D10B, TCF19, TCF3, TESMIN, THY1, TLCD3A, TMED3, TMEM106C, TMEM184B, TMEM265, TMEM51, TMEM87A, TMSB10, TNFRSF21,
TOP6BL, TPD52L2, TPM3, TPM4, TRIM65, TRIP10, TSEN54, TSPAN15, TSPO, TTC39A, TUBA1B, TUBA1C, TUFT1, UBE2I, UBE2Z, USH1C, VASP, VGLL4, YEATS2, YKT6, YWHAZ, ZDHHC13, ZFP62, ZNF213, ZNF384
